Gene set: LJP007 A549 24H-HG-14-10-04-10
Species: Homo sapiens
Database: Enrichr library LINCS L1000 Chem Pert
Set type: genes differentially expressed after treatment with a drug or compound
Resource: https://clue.io/

Up-regulated or higher (39):
IRS2 HLA-E FAXDC2 WDR45 EPAS1 CFB NSDHL FOXO4 TXNIP LDOC1 WDR13 EPB41L3 SLC67A1 GSTZ1 SDC4 ZNF91 OPTN LGALS8 RHOQ PDZK1IP1 CCNG2 LSS PER1 ACAT2 SCNN1A
SC5D DHCR7 BEX1 DHCR24 PINK1 YPEL5 ORAI3 HTATIP2 HLA-F HBP1 CAPG CYP51A1 OBSL1 SCD

Down-regulated or lower (44):
- S100A8 (S100 calcium binding protein A8)
- KIF14 (kinesin family member 14)
- FABP5 (fatty acid binding protein 5)
- CXCL1 (C-X-C motif chemokine ligand 1)
- SRM (spermidine synthase)
- CXCL12 (C-X-C motif chemokine ligand 12)
- LRRC59 (leucine rich repeat containing 59)
- BIRC5 (baculoviral IAP repeat containing 5)
- CXCL8 (C-X-C motif chemokine ligand 8)
- KRT7 (keratin 7)
- ATAD2 (ATPase family AAA domain containing 2)
- PHGDH (phosphoglycerate dehydrogenase)
- SPDL1 (spindle apparatus coiled-coil protein 1)
- KIAA0485
- PLK1 (polo like kinase 1)
- S100P (S100 calcium binding protein P)
- ODC1 (ornithine decarboxylase 1)
- CAPN6 (calpain 6)
- DLGAP5 (DLG associated protein 5)
- LSM3 (LSM3 homolog, U6 small nuclear RNA and mRNA degradation associated)
- TNC (tenascin C)
- FKBP14 (FKBP prolyl isomerase 14)
- NAV3 (neuron navigator 3)
- EIF1AX (eukaryotic translation initiation factor 1A X-linked)
- RIOX2 (ribosomal oxygenase 2)
- GGH (gamma-glutamyl hydrolase)
- GLIPR1 (GLI pathogenesis related 1)
- SCGB2A2 (secretoglobin family 2A member 2)
- ALDH1A3 (aldehyde dehydrogenase 1 family member A3)
- PHLDA1 (pleckstrin homology like domain family A member 1)
- CDK1 (cyclin dependent kinase 1)
- CDH2 (cadherin 2)
- DLC1 (DLC1 Rho GTPase activating protein)
- PGC (progastricsin)
- S100A9 (S100 calcium binding protein A9)
- MELK (maternal embryonic leucine zipper kinase)
- STEAP1 (STEAP family member 1)
- CDC25A (cell division cycle 25A)
- EIF4EBP1 (eukaryotic translation initiation factor 4E binding protein 1)
- CENPA (centromere protein A)
- CDC6 (cell division cycle 6)
- KIF20A (kinesin family member 20A)
- THBS1 (thrombospondin 1)
- KIF18B (kinesin family member 18B)
